Organism: Homo sapiens
Source: Enrichr library LINCS L1000 Chem Pert Consensus Sigs
Set type: genes differentially expressed after treatment with a drug or compound
Resource: https://maayanlab.cloud/sigcom-lincs/#/Download

Up-regulated or higher (238):
GAL, EIF2S2, NSMAF, IGFBP4, ASS1, AEBP1, HYOU1, MOCOS, DEPP1, PHGDH, ABHD4, ALDH6A1, HBD, ALCAM, DDX10, PDIA3, BHMT2, RPS4Y1, ADA2, ZFAND1, CALCOCO2, AKR1B10, SLC3A2, SYBU, MICALL1,
PHKA1, TARBP1, MMP1, HMGA1, ARHGEF2, ZSCAN18, NFE2L1, ROBO1, FGF2, GSAP, TNIP1, SCG5, PSAT1, MX1, SQSTM1, ALDH2, SPART, TGFBI, SLC7A1, TIPARP, GDF15, RAB4A, DIXDC1, RFC2, DNAJC12,
CDO1, SLC35A3, ITGA6, SLC1A4, TOX3, ATF4, CTH, EIF2AK3, PSAP, CD4, BTG3, TPD52, CEBPG, NID1, NPTX2, STC2, AP2B1, TFPI2, POPDC3, DNAJB9, SERPINB9, GFPT1, PLPBP, TSPAN31, PTX3,
SLC47A1, DCLK1, TIMM22, LTF, SLC16A1, ARMCX2, IL6ST, DLX2, KRT81, ACVR1, IL1R1, GREM1, FRZB, CXCL8, AKR1C2, CD36, SLC38A1, XBP1, PPP1R15A, AKR1C1, XPOT, CPE, ELAVL4, GCLM, NVL,
PLEKHM1, HMOX1, TERF2IP, GNAI1, INTS7, HSPA5, RBM3, TPM4, HOXB2, CIAO3, STXBP2, GOLT1B, PCK2, MEOX2, LARP6, SELL, DDIT3, EIF4EBP1, RETREG1, CEMIP, ETS2, NUCB2, SLC7A5, UBE2E3, CHAC1,
KLF2, NEBL, SNCA, YRDC, RCN1, TWIST1, BTG1, F3, EIF5, SHMT2, RIOX2, IL13RA2, BCAT1, SRC, EPHX1, INHBE, CYP1A1, PLAU, IL1A, SERPINB2, SNX11, ALAS2, DUSP11, CA12, LPAR1,
CDH19, PLAC8, TRIB3, FBN2, KCNE4, THBD, SLC7A11, MAGT1, KYNU, AQP9, LYZ, MUC4, GADD45A, RRBP1, ITGA5, SLC1A5, ASNS, PPIB, APOD, BEX4, SEL1L3, LOX, GPX2, PRNP, IER3,
S100P, DDIT4, AXL, SORBS2, PYCR1, RSL24D1, SLN, ADGRE1, NQO1, PHLDA1, FADS3, PSPH, LAMP3, PRUNE2, CAP2, DNAJC10, HAX1, UPP1, KPNA4, GALNT6, CST3, ELL2, ALDH3A1, UCHL1, MMP3,
FOSL1, FABP5, CLIC4, ADH1C, IL1B, STEAP1, CSTA, NUPR1, HSPA2, CA2, CYP1B1, GCH1, MMP13, FKBP14, NDFIP1, MAOA, RIOK3, CTSL, RNF167, MTHFD2, AMPH, OLFML3, LCN2, OSBPL10, IL11,
ISG20, ME2, UFM1, CYB5R1, NID2, DOK5, SLC38A2, TBL2, TCEA1, TRIM16, ADORA2B, TRAF1, PITPNC1

Down-regulated or lower (246):
NUTF2, MAF, SLC1A1, ACSL1, VCL, PEX11A, PPARG, NACC2, S100A10, ATP5MF, GPI, SLC25A1, TMPRSS2, AKR7A2, ICMT, CHSY1, PLCB3, APLP2, RPP38, POLR2H, TGM2, SFTPA2, TFRC, ANXA4, NSDHL,
FBLN1, OSBPL3, CIB1, ARHGEF7, IDI1, APOL1, FEZ2, CETN2, OXA1L, CDH3, MICAL1, MREG, CDK2AP1, ECT2, KRT7, NCAPD3, FDPS, PRSS23, DPM3, CYBA, FGFR3, GOLGA8A, GALNT3, TIMM13, MAGEA6,
GABRE, MSMO1, KRT17, ZIC1, CCL18, SHB, NCAPD2, PKIA, MLLT3, PLAG1, KRT19, RGS2, CLIC3, ASPM, NDRG1, APOA4, CHKA, BAMBI, ARAP2, S100A7, PODXL, RAD9A, SEMA3C, TMEM97, UBE2L3,
CAST, OLFM1, BHLHE41, SEMA6A, FEN1, PDZK1, MKI67, CXCR4, POLR2L, SLC1A3, HMGB3, CCNL2, KDM3A, LAMP5, PTGIS, IVNS1ABP, NBEAL2, ZNF185, MITF, NFIB, CHCHD7, GJA1, HMG20B, CST6, CEACAM1,
TM4SF1, WASHC4, PTTG1, TSPAN4, TSEN34, SPRY1, PPL, DTX4, SLC26A2, PI3, ID2, MRTFB, MAGEA3, HEPH, HOPX, SKP2, PTOV1, SCD, HIC2, LGALS1, RTL8C, DDAH2, ALOX5, NKG7, CSTB,
MAGEA12, RET, SPP1, SPR, NEFH, UBE2S, LRPAP1, EFNB2, CCNB1, PMEL, FHOD3, ANXA5, SNAP25, DPYSL3, MEF2C, PFKFB3, TACSTD2, SLC75A1, RARRES1, GALNT11, FARP1, SPINK1, PILRB, LUM, IDH2,
FAM162A, ANXA3, PRODH, HPGD, TMSB15A, IKZF1, DHCR24, ACTA2, NR1H2, CCNF, DKK3, FILIP1L, EBP, TNS3, LAGE3, KIF20A, VAV3, PON2, ADRB2, SMARCD3, FAM111A, BCAP31, TMEM164, PCNA, ACAA1,
COCH, NDUFA3, ATP6V1D, KRT23, ACLY, NHERF1, METRN, DDB2, LEF1, DBI, MEIS1, KHDC4, STAR, MT1E, SOX4, DPYSL2, SLPI, ITM2A, FOSB, GPSM2, TRIM29, HSD17B2, SMARCA4, ADARB1, IGF2BP3,
TRIB2, F12, ACKR3, CD9, RAMP1, DHCR7, STAP2, CCNG1, FN1, RANBP1, CDKN2A, COMT, CCN1, GPR161, SLC2A6, MGP, FXYD3, NDUFS3, LAMC1, UQCR10, DAD1, PIGG, A2M, SCD5, CKS2,
ZWINT, VAMP1, TNNT1, KANK2, TYMS, GPNMB, SOX9, SFTPB, SERPINB5, KRT8, DPP4, RBM47, PUDP, PMP22, CRKL, PRKD3, TCN1, PLK2, RBMS1, PRC1, COL1A2

Gene set: SAL-003
